Set: Discovery Erythroid Regulators Red GSE52126 1
Species: Mus musculus
Database: Enrichr library RNAseq Automatic GEO Signatures Mouse
Study: GSE52126
Set type: genes differentially expressed between conditions of a GEO RNA-seq study

Up-regulated or higher (250):
Gm8823, Gtf2h3, Polr1f, Zfas1, Grwd1, Mcpt8, Gm12632, Gm2223, Ddx10, Pno1, Gm29745, Ggct, Cmah, Ruvbl2, Chchd4, Acsl6, Lap3, Spn, Btf3-ps17, Gemin4, Polr2h, Samsn1, Klhl42, Ppip5k2, Gm44010,
Psmg1, Zfp251, Hspd1-ps3, Ftsj3, Sdhaf3, Ubash3a, Timcc, Gml2, Arhgef37, Cma1, Gm5291, Gm14287, Gm5621, Stat5a, Gm17576, Dtd1, Gvin3, Thumpd1, Ccr2, Gm14571, Gm15616, Golm2, Zfp534, Gm4617, BC147527,
Gm9531, Dars1, Gm14325, Phgdh, Gart, Umps, Enoph1, Gm8666, GM28046, Slc25a4, Gm11631, Wdr75, Gm6023, Gm7270, Aatf, Gm7117, Elovl6, Gm15833, Ahcyl, Srfbp1, Casp3, Gtpbp4, Wdr36, Gm6075, Gm3160,
Dnah8, Radx, Pop1, Dnaaf10, Zfp979, Zfp988, Gcg, GM28048, RP23-238J3.1, Rps6ka6, Zbtb38, Epcam, Gm5611, Ear6, Gm19029, Asrgl1, Rrp12, Gm8420, ADSS, Wdr43, Gm5619, 1810009A15Rik, Eif1a, Elp3, Rps19-ps14,
Ifngr1, Pwp2, Gm9009, Gm5513, Phb1, Bzw2, Fyttd1, Ankmy2, Peg12, Gm10645, Tomm5, Rsl1d1, Adsl, Gm43712, Utp20, Zfp982, Get1, Sinhcaf, Cdca7l, Gtpbp10, Tpi-rs11, Prap1, Tmt1a3, Sirpd, Rpap3,
Gm7847, Rpf2, Nifk, Mphosph10, Pum3, Iftap, Ppil3, Gm8662, Nop2, Prelid2, Uri1, Gm12421, Tsr1, Atad3a, Fosb, Armc10, Gm11910, Gm13676, Gm15794, Rps24-ps2, Taf1d, Gm17511, Btf3-ps3, Gm9379, Wdr3,
Crls1, Gm12669, Gm21596, Nol8, Gcsh, Sdad1, Prmt7, Bhlhb9, Rrp9, Wdr12, Prps2, Ptges3-ps, Gm8326, Heatr1, Gm5981, Nip7, Fastkd2, Thop1, Zfp1010, Pja1, Rrp15, Gm12795, Zfp759, Thg1l, Gm15464,
Rsl24d1, Gm42845, Rpl5-ps1, Gm5575, Nln, Hmgn2-ps1, Pus10, Snhg16, Bri3bp, Dhodh, Gm12583, Gm5845, Gm9797, Rsrc1, Gm15163, Gm4631, Rpl39-ps1, 9130401M01Rik, Ppat, Vamp7, Gm12838, Nampt, 2810047C21Rik1, Rangrf, Spart,
Zfp738, Utp15, Myb, Ttc27, Gm42522, Nup37, Tomm70a, Prss34, Pwp1, Mrm3, Gm13690, Cmtr2, Gm13577, Zfp991, Prg2, Oat, Zfp599, Xrn2, Gm1604a, Slc25a5-ps, Impdh2-ps, Arhgap15, Gm4987, Znf41-ps, Ccng1,
Zfp987, Gm3307, Pus7l, Gm8213, Gm8141, Polr1b, Gna15, Zfp978, Ddx31, Zfp984, Gm8051, Zfp820, Fsaf1, Gm4784, Gm10171, Fcer1a, Sh2d4a, Gtf2e1, Tomm20, Zfp971, Gm14231, Ccdc7b, Gm15459, Zfp85, Dnajc2

Down-regulated or lower (250):
2310022A10Rik, 4921513I03Rik, Abcb9, Abcg4, Ache, Adat3, Adnp, Agrn, Ankrd61, Aoc2, Arhgap23, Arhgap33, Arhgef39, Arid3b, Arnt, Atg2a, Atg9a, Atp6v0c-ps2, Atxn2l, Atxn7l1, AW011738, B3gnt3, Baz2a, Bbc3, BC030867,
Bcorl1, Bicra, Brd4, Bsn, C2cd2l, Cacna1g, Capn11, Capn15, Carmil2, Caskin2, Cdhr4, Cenpl, Cenpt, Cfap53, Chac1, Cic, Cish, Clcn2, Cmip, Cnot3, Col14a1, Cpeb3, Cramp1, Dclk2, Dclre1b,
Dedd2, Depdc1b, Dnajb13, Dnase1l1, Dnttip1, Dop1b, Dot1l, Dstyk, Dvl3, Dyrk1b, E2f1, E2f7, E2f8, Eif4ebp2, Epas1, Epha8, Erfe, Erlec1, Erln, Espl1, Ezh1, Fam13b, Fam151a, Fam89b, Fbrs,
Fbrsl1, Fbxl9, Fbxo42, Fgf23, Fgfbp3, Foxm1, Frs2, Ftl1-ps1, Ftl2-ps, Gan, Gba2, Gdi1, Gm10039, Gm12612, Gm12895, Gm12896, Gm12918, Gm13461, Gm15452, Gm15760, Gm17572, Gm19426, Gm19430, Gm20605, Gm2673,
GM28555, Gm28900, Gm42715, Gm7278, Gm7694, Gm9377, Gm9522, Gmeb2, Gnal, Gpr150, Gse1, H2bc21, Hba-x, Herpud2, Hif3a, Hspb6, Hspg2, Ipo13, Iqsec1, Irf7, Irf9, Kctd9, Kifc1, Kifc5b, Klf13,
Klf16, Kmt2a, Kmt2b, Kmt2d, Ksr1, Leng8, Llgl1, Lmf2, Lrrc8c, Mast2, Mbd6, Micall2, Mmp12, Mtcp1, Mthfr, Muc6, Myo1d, Natd1, Ncoa4-ps, Nek8, Nol4l, Nos1ap, Nprl3, Or2y7, Pak4, Paqr6,
Parp16, Parvb, Pcif1, Pcnx3, Phf1, Phf13, Phlpp2, Phxr4, Pidd1, Piezo1, Pif1, Pigo, Pim2, Pkd1l1, Pkmyt1, Plekhg5, Plekhm1, Pnrc1, Polr2a, Pom121, Popdc2, Ppard, Ppp1r37, Prmt2ip, Prrc2a,
Psenen-ps, Racgap1, Rfx1, Rfx2, Rgp1, Rhbdf2, Rnf26, Rnf44, RP23-402O17.1, Rps13-ps2, Rps27a-ps2, Rps27a-ps3, Rps6-ps4, Rsbn1l, Rsrp1, Samd4b, Scaf1, Scmh1, Sec14l1, Sema4b, Setd1b, Shb, Slc15a2, Slc22a21, Slc25a42,
Slc6a20a, Slc7a5, Slc9a1, Slc9a8, Snx32, Socs3, Sod3, Spef1, Spen, Sppl3, Srcap, Srebf2, Ssh1, St3gal1, St3gal2, Stk35, Syne3, Synj1, Syvn1, Szt2, Taf4, Tbx6, Ticrr, Tmc8, Tmem38b,
Tmem86b, Tmem94, Tpcn1, Trim39, Troap, Ttyh3, Ubap2, Ufsp1, Ulk1, Unc5cl, Usp21, Vamp2, Vrk3, Wdr62, Wdr97, Wdtc1, Wipi1, Wnk4, Zbed6, Zdhhc24, Zfhx2, Zfp628, Zfpm1, Sp2
